Set: CPC012 A375 6H-mw-a1-14 brd-k32010074-10.0
Species: Homo sapiens
Database: Enrichr library LINCS L1000 Chem Pert
Set type: genes differentially expressed after treatment with a drug or compound
Resource: https://clue.io/

Up-regulated or higher (71):
- ADCYAP1 (adenylate cyclase activating polypeptide 1)
- ADRA1A (adrenoceptor alpha 1A)
- AGO2 (argonaute RISC catalytic component 2)
- AP1M2 (adaptor related protein complex 1 subunit mu 2)
- APOE (apolipoprotein E)
- ARHGEF15 (Rho guanine nucleotide exchange factor 15)
- ASB8 (ankyrin repeat and SOCS box containing 8)
- ASIC2 (acid sensing ion channel subunit 2)
- AURKA (aurora kinase A)
- BAP1 (BRCA1 associated deubiquitinase 1)
- BATF (basic leucine zipper ATF-like transcription factor)
- BRS3 (bombesin receptor subtype 3)
- BSPRY (B-box and SPRY domain containing)
- C6orf62 (chromosome 6 open reading frame 62)
- CCDC106 (coiled-coil domain containing 106)
- CDC14B (cell division cycle 14B)
- CDK17 (cyclin dependent kinase 17)
- CEP72 (centrosomal protein 72)
- CEP85 (centrosomal protein 85)
- CFH (complement factor H)
- COL1A1 (collagen type I alpha 1 chain)
- COPZ2 (coat protein complex I subunit zeta 2)
- CORIN (corin, serine peptidase)
- CSNK1G1 (casein kinase 1 gamma 1)
- CTF1 (cardiotrophin 1)
- DCUN1D4 (defective in cullin neddylation 1 domain containing 4)
- DDIT4 (DNA damage inducible transcript 4)
- DICER1 (dicer 1, ribonuclease III)
- DNAL4 (dynein axonemal light chain 4)
- DPM2 (dolichyl-phosphate mannosyltransferase subunit 2, regulatory)
- DYRK1B (dual specificity tyrosine phosphorylation regulated kinase 1B)
- ENPP1 (ectonucleotide pyrophosphatase/phosphodiesterase 1)
- EPB41L2 (erythrocyte membrane protein band 4.1 like 2)
- EZH2 (enhancer of zeste 2 polycomb repressive complex 2 subunit)
- FN1 (fibronectin 1)
- HLF (HLF transcription factor, PAR bZIP family member)
- HLTF (helicase like transcription factor)
- HSP90B1 (heat shock protein 90 beta family member 1)
- HSPH1 (heat shock protein family H (Hsp110) member 1)
- IGHM (immunoglobulin heavy constant mu)
- IL16 (interleukin 16)
- INVS (inversin)
- ITGB3 (integrin subunit beta 3)
- KAZN (kazrin, periplakin interacting protein)
- KHSRP (KH-type splicing regulatory protein)
- KIF5C (kinesin family member 5C)
- KLC2 (kinesin light chain 2)
- LCN2 (lipocalin 2)
- MELK (maternal embryonic leucine zipper kinase)
- MPC2 (mitochondrial pyruvate carrier 2)
- MPIG6B (megakaryocyte and platelet inhibitory receptor G6b)
- NR2F6 (nuclear receptor subfamily 2 group F member 6)
- NREP (neuronal regeneration related protein)
- OAT (ornithine aminotransferase)
- PHAF1 (phagophore assembly factor 1)
- PNLIPRP2 (pancreatic lipase related protein 2 (gene/pseudogene))
- POLG2 (DNA polymerase gamma 2, accessory subunit)
- PPIL2 (peptidylprolyl isomerase like 2)
- PTK2B (protein tyrosine kinase 2 beta)
- RAB3GAP1 (RAB3 GTPase activating protein catalytic subunit 1)
- RARB (retinoic acid receptor beta)
- RNF34 (ring finger protein 34)
- S100A6 (S100 calcium binding protein A6)
- SMC1A (structural maintenance of chromosomes 1A)
- SMNDC1 (survival motor neuron domain containing 1)
- SYK (spleen associated tyrosine kinase)
- SYNGR3 (synaptogyrin 3)
- TCERG1 (transcription elongation regulator 1)
- UTP14A (UTP14A small subunit processome component)
- VAV3 (vav guanine nucleotide exchange factor 3)
- ZNF586 (zinc finger protein 586)

Down-regulated or lower (25):
- BRD3OS (BRD3 opposite strand)
- CLIC4 (CLIC family member 4)
- CD27 (CD27 molecule)
- IFNA14 (interferon alpha 14)
- NPAS2 (neuronal PAS domain protein 2)
- ANAPC5 (anaphase promoting complex subunit 5)
- INPP5B (inositol polyphosphate-5-phosphatase B)
- ADGRB3 (adhesion G protein-coupled receptor B3)
- EGFR (epidermal growth factor receptor)
- NRIP3 (nuclear receptor interacting protein 3)
- MYRF (myelin regulatory factor)
- GUSBP11 (GUSB pseudogene 11)
- GAR1 (GAR1 ribonucleoprotein)
- CD24 (CD24 molecule)
- EBP (EBP cholestenol delta-isomerase)
- ADCY9 (adenylate cyclase 9)
- BLOC1S1 (biogenesis of lysosomal organelles complex 1 subunit 1)
- HBB (hemoglobin subunit beta)
- ATF7IP (activating transcription factor 7 interacting protein)
- TCF3 (transcription factor 3)
- STAMBP (STAM binding protein)
- H2BC8 (H2B clustered histone 8)
- NRIP2 (nuclear receptor interacting protein 2)
- AOX1 (aldehyde oxidase 1)
- CRB1 (crumbs cell polarity complex component 1)
